Organism: Homo sapiens
Source: Enrichr library LINCS L1000 Chem Pert Consensus Sigs
Set type: genes differentially expressed after treatment with a drug or compound
Resource: https://maayanlab.cloud/sigcom-lincs/#/Download

Up-regulated or higher (247):
CD14, NXN, KIF23, CLC, TRAPPC4, AEBP1, NME1, MPO, PIEZO2, TRMT61B, GTPBP4, TNFAIP6, RGS5, PTPN3, PLEKHM1, PCLAF, STUB1, SLITRK5, ADCY1, PDLIM3, MKKS, SRM, UTP18, ABCA1, DNAJC12,
C4BPA, OSBPL3, DCN, FBLN1, AKR1C2, AOC3, SPARCL1, YBX3, C1QB, TBC1D16, PPARG, MRTFB, ZKSCAN7, NIP7, GGCT, A2M, FBLN2, HELLS, PXDN, MOK, FOXF1, REV3L, EEF1E1, STAB1, FST,
FEN1, MCAM, SLC39A6, CD163, RP2, MCM6, DES, C1QA, NAT1, TAF2, NOP56, RAD51AP1, ANXA10, SPRY1, TAF9, USP7, CYREN, SLC20A1, MTRR, TIMP3, APEX1, SERPING1, LYPLA1, ASPH, CILP,
ACSL1, TYROBP, OXA1L, SELENOP, DUS1L, PSMD12, TIMP4, SLC38A2, ABCC4, MMP2, ITGB1BP1, TXNL4A, ADGRF5, C2CD2, CREB1, LAMB1, CA12, DHX15, SOWAHC, SAMSN1, LYZ, ADIPOQ, CCL19, CXCL9, DNAJA3,
TIPIN, DDX21, G0S2, TMEM176B, ETS2, RAD51C, CDK2AP1, PLN, IRS1, S100A12, FBXO11, BGN, CYB5A, PCNA, SERPINF1, NOL11, CXCL13, VCAM1, SLC16A6, CLPX, SLC6A15, CRK, SUPV3L1, CNOT7, ARHGEF10,
SLC30A1, IL1R2, PDE10A, BYSL, LRIG1, RFTN1, APOD, POLR3B, ERBB3, PAEP, TRIM14, RCHY1, MTUS1, AGAP1, LRRC15, DOCK4, VSIG4, PTGER3, IL1R1, RBFA, SLC39A14, RIN2, ALOX5AP, COL6A3, SNRNP25,
NEFH, NNMT, FASTKD3, IPO9, AGPAT5, IPO13, CPA3, HOXB6, AKR1C1, CNOT4, SBNO1, HSPA4L, HSPA1A, MYLK, AHR, S100P, DEGS1, PTPN13, SNAI2, WASF1, RPS4Y1, PTS, TXNDC9, ARNT2, DMXL2,
MGLL, PRTN3, PAXIP1, CDH19, CP, AKR1C3, PRG2, ELANE, RRM2, L1CAM, CXCL14, DUSP12, NVL, RASL12, POLE2, RGCC, AXL, GEM, TMEM100, SOCS5, TSEN2, TASOR2, FBXO28, CDA, ASPN,
TPSAB1, CYTL1, RTN2, CKAP2, ZEB1, MLLT11, LMO3, LUM, SYNM, EIF3B, RARRES2, CIDEA, GLA, SLCO4A1, PLIN1, TNS3, PFN2, ADAM9, ACSL4, DKC1, ARHGAP29, SFTPB, CDC7, SORBS1, LGALS3BP,
EIF1AY, CIT, GALNT14, DEFA4, ARG1, POLR3G, LSM5, AIMP2, MAP7, DEPP1, IGFBP1, UAP1, TYMS, NPAS2, MMD, EXT1, CCDC86, FUT1, CFH, EEF1A2, DUSP4, CLEC3B

Down-regulated or lower (247):
AP1S2, LCN2, CEBPG, VSNL1, MKNK2, GABARAPL1, SLC67A1, GOLGA8H, FXYD3, NUPR1, GDF15, PLAUR, CRABP2, MICB, PCCA, FOLR1, SPP1, R3HDM2, MAP2K6, GABRP, CES1, STK38L, BDH2, MSMO1, NLRP2,
MXI1, SORD, PDLIM4, ACSF2, NPIPB3, LEFTY1, PENK, FGFR3, RCN1, PSAP, TNFAIP3, ANO10, JUNB, RASSF2, ANXA1, GLUL, RARRES1, ABHD4, SSR3, TNFSF10, GATM, GLIPR1, AKAP12, ANXA6, PTGER4,
MAGEA3, IRF6, S100A10, ALB, ALAD, DEFB1, UCHL1, FGF13, MDK, RBP1, EIF5A, ZNF652, PEG3, OAS2, FLNA, ATF3, ALDOC, PRKCH, KRT6A, PCK2, S100A7, STAP2, GALNT3, ITGAL, SNCA,
DLST, CDH1, MMP12, MT1H, HILPDA, CCL5, ACP5, TACSTD2, LY75, NDRG1, IGFBP2, LYN, RNF167, FAR2, RAC2, CXCL12, ACLY, NRN1, TSPAN31, ID4, GSDME, FABP7, APOBEC3B, CHI3L1, KRT18,
DAXX, DAZAP2, NEDD9, CAPNS1, IRF5, IGFBP5, FEZ1, SLC4A4, MAMLD1, MAL, GOLGA8A, DNAJB2, CDH2, NCAM1, ALDOB, SLC2A3, SELL, PDZK1IP1, GPR183, DUSP5, PDE4B, CDC20, DLK1, CAPG, DACT1,
HERC5, MT2A, MEF2C, FLI1, RASGRP1, GRAMD2B, TNIK, ADD3, G6PD, TAGLN2, IFITM1, TGM2, GTPBP8, RHOC, EIF2S3, ST6GALNAC2, PBXIP1, NPC2, LAMP3, TOX, LGALS1, LBH, CRABP1, IL2RG, SMARCA2,
SLC2A10, INPP5F, ITK, E2F2, SIRT3, FAM171A1, IFI27, ABLIM1, ANPEP, MT1G, KRT5, KLHL24, MGST3, NR1H2, KRT7, PROM1, KRT19, FXYD5, SLC26A3, CCR7, PEG10, VLDLR, SH3GLB2, TPBG, GANAB,
PADI2, KLF2, NCKAP1L, TRAF4, MT1E, AK4, GPC3, IER2, NTRK2, MT1F, CEP70, CLIC3, MT1HL1, JUND, RGS4, EYA2, NEBL, ARHGEF3, ALCAM, SAT1, PLBD1, APLP2, GSTP1, PCDH9, BHLHE41,
DHRS2, FGF1, IRF1, CALB1, AHNAK, SERPINB6, DYNC1I1, MTMR11, PI3, COG7, HDGFL3, CXCL8, IQGAP2, GNAS, TRIB2, LGALS9, KCNJ16, ADAM10, DIRAS3, CSRP2, ENO2, CDKN1A, MAGEA6, DRC9, GALNT12,
HERC6, SERPINI1, TMT1A, DDAH2, SCPEP1, KLRB1, CLDN7, KCNJ2, OPTN, CLDN8, RIPOR2, KDM3A, RASA4, FZD6, NR3C2, PEA15, NMRK1, DDIT4, CD44, PFKL, ALDH1A1, ADAM19

Gene set: Acrivastine
